# LYSMD3

Organism: Homo sapiens
Source: CM4AI KOLF21J CRISPRi Gene Perturbation Atlas, Harmonizome

Up-regulated genes (228):
HDC, EFCAB3, OR56B2, EPO, CFAP45, TREM2, CTXND1, OR10A6, PRDM6, OR4D1, HYAL3, LRRC24, EDN3, WNT2B, ABCA13, RBBP8NL, WFDC8, CLEC5A, RPL3L, EPB41L4A, OXGR1, FAM177B, RAB40AL, PIK3C2G, CCDC89,
CHRM4, TBXA2R, ARHGEF4, TRPC5, LOC124901449, MYO1F, PCDHB6, ACP4, ATP1B2, FAM161B, DDN, AGR3, MYH13, DALRD3, SEZ6L2, PODNL1, AGBL1, EBF2, LMX1B, NRAP, RASGRP4, CRX, COX4I2, GPAT2, PABPC1L2A,
ITGB7, MYO7A, PEAK3, MAP4K3, SOSTDC1, CALHM3, MTFP1, MROH2A, SOST, LOXL4, SLC22A10, SLC26A9, CGA, SPATA31H1, PTGS1, NUGGC, TNFRSF13B, FAM107A, SHC4, PTPRN2, GJA4, OTOP2, CYSRT1, MORC1, ARX,
TAS2R41, PCDHGA7, DYNLT4, UNC13C, GJD2, CCDC60, OTUD6A, TAS2R8, LCP1, OR5B12, METTL21C, GDF6, OR1D2, PTGFR, NUP43, LTB, PLA2G12B, BEND6, MFHAS1, NALF1, GBP3, CEBPE, NMUR1, ZNF561, TLR8,
KLF9, GCM2, H1-3, INCA1, KRTAP4-1, NDUFB11, NOL4, RAB11B, H2BW2, PTRH1, PCDH8, CLEC3A, VWA8, RAC3, LHX1, BAIAP3, MEPE, ZEB2, SPATA13, SLC5A11, COMMD10, MMRN1, NUP210L, SYNE1, FOXG1,
TRAPPC9, CRYGA, CAMK2A, KLRF2, IL12RB1, C10orf53, SLC35G6, TDRD9, AMPH, RFC3, MALT1, CDH19, SPON2, SNRNP200, OVOL3, ASTL, TCN2, MDFIC2, KIAA1755, CTSF, BCORL1, RNF126, BRDT, CYP4A22, NPIPA8,
FST, P2RX1, RS1, DRD3, SKOR2, NR1H4, SLC7A13, NLRP11, NPFF, ABLIM3, DNAJC11, PTAFR, TSPAN8, CABP4, EHMT2, SIGLEC15, BARHL2, CCIN, SEPTIN7, TSPAN16, FAM229B, FAM167A, TNR, TEX26, TLE1,
N4BP2, C1QTNF12, PTPN22, PPP1R15B, KCTD8, ITGAX, MFSD6, PTDSS2, CDH5, TSSK1B, MUC22, RASL11A, ADAMTSL2, ROPN1B, ACTR3C, SLC35F5, RGL4, H2AC1, MAGEA12, TEX52, RFX6, GK3, ARIH2, KRT86, PLA2G12A,
SPZ1, DBX2, AMIGO3, GFUS, AZGP1, NTSR2, CETP, TTC39A, KCNA2, TANK, RIIAD1, EPHB3, DDT, RNASE9, KLK6, OR2T8, GYPA, TMEM176A, SBSN, POTEJ, MSLN, HSP90AB1, TOMM22, ACTL10, C7orf78,
OR10A2, OLAH, SERPINB5
